Organism: Rattus norvegicus
Source: Enrichr library DrugMatrix
Set type: genes differentially expressed in rat or human cells and tissues after a compound
Resource: https://ntp.niehs.nih.gov/drugmatrix/

Up-regulated or higher (279):
Abcc1, Acacb, Acadl, Acadm, Acads, Acox1, Acsl1, Acta1, Actn2, Adora3, Adra1b, Ahdc1, Ak3, Akt1, Alas2, Alpk3, Anapc2, Anp32e, Ap2m1, Araf, Arhgap21, Asic3, Asxl1, Atp5pb, Baat,
Bach1, Bag3, Banf1, Bckdk, Bri3, Bsg, C1h19orf81, Capn15, Cbx6, Ccnd2, Ccng1, Cd36, Cd63, Cdip1, Cdkn1a, Cep85, Chkb, Chst10, Cidea, Clic2, Clic4, Clic5, Clu, Coa5, Copa,
Cops4, Cox5a, Cox6a2, Cpd, Cpt1b, Cpt2, Crat, Cryab, Csde1, Csrp3, Ctbp1, Ctdsp1, Ctsd, Cyb5b, Dapk1, Dcn, Ddx6, Dek, Dennd2b, Dhrs11, Dhrs7c, Dkk3, Dlat, Dock9, Dsp,
Dusp11, Dusp2, Echs1, Eci3, Eif5b-ps1, Faap24, Fh, Fhl1, Fitm1, Folr1, Furin, Galnt2, Gda, Ghdc, Git1, Gja1, Glod5, Glul, Gnpat, Got2, Gpc1, Gpx3, Hacd2, Hadhb, Hectd1,
Herpud1, Hipk2, Hmga2, Hrg, Hspb6, Hspb7, Ibsp, Idh3g, Inhbe, Ipo13, Irf2bpl, Isca1, Ivns1abp, Jam2, Jtb, Jup, Kat2b, Kcna2, Kdelr1, Klf4, Klf9, Kmt2b, Kmt5a, Lamb2, Lamp1,
Lamtor1, Ldha, Ldhb, Mag, Man1c1, Map2k5, Mavs, Med1, Med25, Mfn1, Mgat3, Mlycd, Mmp2, Mmrn2, Mpp1, Mrps5, Mtus1, Mybpc3, Myh9, Mylk3, Ndrg4, Ndufaf8, Ndufb10, Nedd4, Nedd4l,
Nek7, Nisch, Nlgn2, Nploc4, Nptxr, Nr0b2, Nr1h2, Obscn, Ola1, Pabir1, Palm2akap2, Pccb, Pcmtd2, Pde4dip, Pdk1, Pdk2, Pecr, Perp, Pfkm, Phldb1, Pitpnm1, Pklr, Plat, Plec, Plekhb2,
Pln, Plpp3, Pnpla2, Pnrc1, Poglut3, Popdc2, Ppfibp1, Ppm1b, Ppp1cb, Ppp1cc, Ppp1r18, Ppp1r3c, Ppp2r1b, Ppp3r1, Prdx2, Prph, Psmb7, Psmc1, Psmc5, Psmd3, Psme1, Psme4, Ptp4a3, Pts, Pttg1ip,
Rab11fip5, Rabl6, Raly, Ramp2, Rb1, Rcan2, Retreg1, RGD1561181, Rgs5, Rrad, S100a1, Samm50, Sars1, Scn1b, Scn4a, Sdcbp, Sdhd, Sec31a, Selenbp1, Selenop, Serping1, Serpini2, Sert1, Sesn1, Sgta,
Sh2b1, Shank3, Shmt2, Slain2, Slc12a7, Slc16a1, Slc25a20, Slc25a3, Slc48a1, Slc4a3, Slc6a8, Slpi, Smad5, Smpd1, Snx33, Sorbs1, Sorbs2, Sparcl1, Sptbn1, Srsf5, Swi5, Tacr1, Tcf4, Tcp11l2, Tgm2,
Tie1, Tle5, Tmed4, Tmem14c, Tmem41a, Tnf, Tnfsf12, Tnnt2, Tns1, Tor1aip1, Tpt1, Trak2, Ttn, Ubqln4, Ubr4, Ucp2, Uqcrc2, Urgcp, Usp2, Vdac2, Vegfb, Vps51, Wbp2, Xirp1, Ybx1,
Ypel3, Ywhag, Zbtb7a, Zfp219

Down-regulated or lower (320):
Abca1 Acaa2 Acadvl Acat1 Acta2 Adprhl1 Adsl Agl Auh Aifm1 Akr1a1 Akr1b1 Alas1 Aldh6a1 Anapc11 Anapc5 Ankmy2 Ankrd13c Anxa1 Apln Apoo Arf4 Arl2bp Arl8b Atp1b1
Atp5f1a Atp5f1c Atp5f1d Atp5mc1 Atp5mc2 Atp5mc3 Babam1 Bckdhb Bpnt1 Btbd1 Btf3 Bzw2 Calm3 Card19 Cavin2 Cavin3 Ccdc47 Cd48 Cd74 Cdipt Cdk19 Cfap20 Chordc1 Churc1 Ciao2b
Cisd1 Ckm Cmbl Cnn3 Col4a1 Col4a5 Col5a1 Col6a3 Commd8 Coprs Cops9 Cox7a2l Cox8b Cstb Cxxc5 Cyb5a Cycs Dab2ip Dars1 Ddx1 Decr1 Dennd5a Depp1 Dnaja2 Dnajc8
Dnlz Dnpep Dram2 Dusp7 Dync1i2 Dynll1 Eef1b2 Eef1g Eef2 Egln1 Ehd1 Ehd4 Eif5 Esd Etfb Fam162a Fhl2 Fth1 Fundc1 Fuom G0s2 Gask1b Gbe1 Gdi2 Gnat3
Gnb1 Grpel1 Gspt1 Guk1 Habp4 Hadh Hcfc1r1 Hddc3 Hikeshi Hmgn1 Hnrnpk Hnrnpm Hopx Hprt1 Hspa5 Hspa8 Hspe1 Id3 Idh3a Idi1 Igfbp5 Immt Inpp5a Iqsec2 Itga7
Itgb1bp2 Itm2c Kank1 Kansl2 Kgd4 Lamb1 Lamtor2 Ldaf1 Ldb3 Ldhal1 Lgals1 LOC100910973 LOC312678 LOC685548 LOC690109 Ltap1 Macrod1 Manf Mcrip2 Mdh2 Mgp Micos10 Mpc1 Mpnd Mrfap1
Mrpl16 Mrpl17 Mrpl21 Mrpl28 Mrpl30 Mrpl32 Mrpl4 Mrpl41 Mrpl42 Mrpl43 Mrpl45 Mrpl53 Mrpl9 Mrps12 Mrps14 Mrps25 Mrps28 Mrps30 Mrps33 Mrps35 Mrps7 Mrps9 Mtx2 Mxd4 Myadm
Myl3 Nap1l4 Ndufa10l1 Ndufa3 Ndufa5 Ndufb11 Ndufb5 Ndufb7 Ndufs2 Ndufv2 Nid2 Nme2 Nnt Nrbp2 Nrep Pacc1 Park7 Pcbp1 Pcolce Pdlim3 Pdlim4 Phb2 Pkig Pmm2 Pnpt1
Pole4 Polr2f Ppa1 Ppp1r14c Ppp2cb Psma1 Psma4 Psma6 Psmb3 Psmb4 Psme2 Ptgis Ptpn11 Puf60 Pxdn Pxmp2 Rab11b Rab29 Rab5if Ran Rarres2 Rbis Rbm39 Retsat Rhoc
Rhot1 Rnasek Rnf10 Rnps1 Rpl10a Rpl23 Rpl32 Rpl39 Rpl6 Rpp14 Rps10 Rps11 Rps17 Rps19 Rps20 Rps3a Rps6 Rps8 Rpsa RT1-Da Rtl8a S100a16 S100a4 Sar1b Scn7a
Sdf4 Sdhb Sec11a Selenof Selenoh Selenow Serbp1 Sf3b2 Sgcb Slc25a4 Smap2 Snrnp27 Snrpb Snw1 Snx5 Sod2 Sparc Spink8 Ssr2 St3gal6 Stmn1 Sub1 Tagln2 Tardbp Tbca
Tceal8 Tcp1 Tfrc Thada Thap3 Tigar Timm10 Timm17a Timm21 Timm23 Timm8a1 Tmem11 Tmem126a Tmem147 Tmem204 Tmpo Tnni3 Tpm2 Tpm4 Tppp3 Tprg1l Trappc1 Tsc22d4 Tsen15 Tsen34
Tspan3 Tubb4b Txn1 Uba2 Ubl3 Ubr7 Uncx Uqcrh Urod Usp28 Vdac3 Vegfa Wdr1 Wdr83os Wls Wsb2 Ybx3 Zeb1 Zfand6 Zfp36l1

Set: Dicyclomine-645 mg/kg in Water-Rat-Heart-1d
